Gene set: PHA-00851261E-3773
Species: Homo sapiens
Database: Harmonizome dataset CMAP Signatures of Differentially Expressed Genes for Small Molecules
Set type: small molecule perturbation
Association: gene-small molecule associations by differential expression of gene following small molecule perturbation
Measurement: gene expression by microarray

Increased expression (98):
NPY6RP, TRIM3, MAPK10, BTBD7, PPP3R1, H1-3, RAPSN, VPS37A, TEF, ATF6B, CNOT2, AP2A2, RPL7, CD300C, GADD45GIP1, ACOT11, KRT33A, FAIM2, EGR4, ASGR2, PSME4, LY6G6C, KMT2A, SLC13A2, PPIA,
USP9Y, PAX8, LGALS4, SULT1C2, GRIN1, ACE, KLK12, RIMS1, LATS1, PHF3, ALPK1, TIMM8A, RPLP2, PTAFR, NCR2, BMP5, CEBPA, WSB1, NUMA1, SLC6A20, CAPN3, NF1, ALOX5, FAM13C, ZNF3,
G6PC2, PLXNA2, ZNF223, CNKSR2, GPR85, RNGTT, FOSL2, EFCAB6, CYP2A6, RNF17, FGF22, FGA, PLK3, SKIL, GABRA5, ATP10B, FASLG, TRMT44, SPRR2B, KLRC4, LAMA2, NR0B1, NMT2, DLC1, CYP2C9,
TG, LY6D, CA5B, ADD1, STK24, H1-6, KIR2DL1, EXOSC2, ATP2A3, H2BC15, KIF1C, MRC2, BLZF1, CASP10, FLJ11292, DSC2, LEF1, RRAD, ITGA8, S100A12, RAPGEF5, PRDM1, NDRG2

Decreased expression (98):
- A1CF (APOBEC1 complementation factor)
- ABCA7 (ATP binding cassette subfamily A member 7)
- ABCG2 (ATP binding cassette subfamily G member 2 (JR blood group))
- ABHD17B (abhydrolase domain containing 17B, depalmitoylase)
- ADCY6 (adenylate cyclase 6)
- ALG12 (ALG12 alpha-1,6-mannosyltransferase)
- ARMC6 (armadillo repeat containing 6)
- ARSB (arylsulfatase B)
- BAHCC1 (BAH domain and coiled-coil containing 1)
- BCAS3 (BCAS3 microtubule associated cell migration factor)
- BPNT2 (3'(2'), 5'-bisphosphate nucleotidase 2)
- C1R (complement C1r)
- CA9 (carbonic anhydrase 9)
- CAND2 (cullin associated and neddylation dissociated 2 (putative))
- CBL (Cbl proto-oncogene)
- CDK3 (cyclin dependent kinase 3)
- CHM (CHM Rab escort protein)
- CLEC2B (C-type lectin domain family 2 member B)
- CLIC3 (CLIC family member 3)
- CPNE7 (copine 7)
- CRELD1 (CRELD disulfide isomerase 1)
- CRMP1 (collapsin response mediator protein 1)
- DAPK3 (death associated protein kinase 3)
- DGKE (diacylglycerol kinase epsilon)
- DNAJA4 (DnaJ heat shock protein family (Hsp40) member A4)
- FBXO2 (F-box protein 2)
- FBXO31 (F-box protein 31)
- FUZ (fuzzy planar cell polarity protein)
- FZD8 (frizzled class receptor 8)
- GABBR1 (gamma-aminobutyric acid type B receptor subunit 1)
- GK3 (glycerol kinase 3)
- GNA13 (G protein subunit alpha 13)
- H4C4 (H4 clustered histone 4)
- HAAO (3-hydroxyanthranilate 3,4-dioxygenase)
- HMBOX1 (homeobox containing 1)
- HOXB2 (homeobox B2)
- HOXC11 (homeobox C11)
- HOXC4 (homeobox C4)
- IL12A (interleukin 12A)
- INO80D (INO80 complex subunit D)
- IREB2 (iron responsive element binding protein 2)
- IRF2BP1 (interferon regulatory factor 2 binding protein 1)
- KLHL28 (kelch like family member 28)
- KRT37 (keratin 37)
- LOC202181
- LRRC37A4P (leucine rich repeat containing 37 member A4, pseudogene)
- MBTPS2 (membrane bound transcription factor peptidase, site 2)
- MCOLN1 (mucolipin TRP cation channel 1)
- MCTP2 (multiple C2 and transmembrane domain containing 2)
- MINDY3 (MINDY lysine 48 deubiquitinase 3)
- MMP14 (matrix metallopeptidase 14)
- NFKBIL1 (NFKB inhibitor like 1)
- NGF (nerve growth factor)
- NLGN1 (neuroligin 1)
- NOL12 (nucleolar protein 12)
- ODAD2 (outer dynein arm docking complex subunit 2)
- OGDHL (oxoglutarate dehydrogenase L)
- OR2F1 (olfactory receptor family 2 subfamily F member 1)
- OR7E156P (olfactory receptor family 7 subfamily E member 156 pseudogene)
- PALMD (palmdelphin)
- PAQR5 (progestin and adipoQ receptor family member 5)
- PDK4 (pyruvate dehydrogenase kinase 4)
- PDPR (pyruvate dehydrogenase phosphatase regulatory subunit)
- PLPPR4 (phospholipid phosphatase related 4)
- PRKAR2B (protein kinase cAMP-dependent type II regulatory subunit beta)
- PRSS22 (serine protease 22)
- QPCTL (glutaminyl-peptide cyclotransferase like)
- R3HCC1L (R3H domain and coiled-coil containing 1 like)
- RNF146 (ring finger protein 146)
- RSPH14 (radial spoke head 14 homolog)
- SCEL (sciellin)
- SCUBE3 (signal peptide, CUB domain and EGF like domain containing 3)
- SERPINI1 (serpin family I member 1)
- SGK2 (serum/glucocorticoid regulated kinase 2)
- SLC16A10 (solute carrier family 16 member 10)
- SLC2A9 (solute carrier family 2 member 9)
- SND1-IT1 (SND1 intronic transcript 1)
- ST3GAL5 (ST3 beta-galactoside alpha-2,3-sialyltransferase 5)
- STRN (striatin)
- STXBP5L (syntaxin binding protein 5L)
- SUSD4 (sushi domain containing 4)
- SYNE3 (spectrin repeat containing nuclear envelope family member 3)
- THRB (thyroid hormone receptor beta)
- TIGD6 (tigger transposable element derived 6)
- TRIM25 (tripartite motif containing 25)
- TSPAN32 (tetraspanin 32)
- UNC119 (unc-119 lipid binding chaperone)
- VGF (VGF nerve growth factor inducible)
- YIF1B (Yip1 interacting factor homolog B, membrane trafficking protein)
- ZBTB6 (zinc finger and BTB domain containing 6)
- ZFYVE16 (zinc finger FYVE-type containing 16)
- ZNF214 (zinc finger protein 214)
- ZNF230 (zinc finger protein 230)
- ZNF254 (zinc finger protein 254)
- ZNF442 (zinc finger protein 442)
- ZNF510 (zinc finger protein 510)
- ZNF573 (zinc finger protein 573)
- ZNF701 (zinc finger protein 701)
